Gene set: Rhamnetin
Species: Homo sapiens
Database: Enrichr library LINCS L1000 Chem Pert Consensus Sigs
Set type: genes differentially expressed after treatment with a drug or compound
Resource: https://maayanlab.cloud/sigcom-lincs/#/Download

Up-regulated or higher (248):
TFEC ABCG1 TEK CHD1L ZIC1 TCF4 ANPEP STK38L LAMP3 MAST4 TSKU NTRK2 ENPP2 GPRC5B TBXAS1 ERG HMOX1 AKR7A2 MET FHL1 THY1 OLIG2 SCRG1 HSPA2 ARFGAP3
KEAP1 GAB2 GSDME FAM107A DKK1 RCAN2 CUEDC1 BMP2 GSTO1 PDLIM4 CTSE RNASE1 TRIM8 SLCO2B1 GPM6B TNC GBE1 TNFRSF11B LIMCH1 SIRPA EMX2 MAP7 CDK5RAP3 ABCC3 MTHFD2
NFATC1 UTP14A RND3 RNASE6 ADAMTS5 MYBPC2 MMP7 PEX6 HPCAL1 HNMT UCHL1 PLAT NEDD9 ADIRF NDRG1 SLC29A1 GJA1 LPAR1 CA12 GRB7 RIN2 CDH17 GNAS GFAP PLVAP
CLEC3B VWF SERPINI1 CCRL2 NDNF GOLM1 TIMP3 PMP22 AKR1C1 CAMKK2 PRUNE2 PLEC F13A1 AQP1 TSC22D1 AKR1C2 GRIA2 FAR2 TMEM204 CCN3 COX7A1 AKR1C3 PGGHG CHGB PFKL
TWIST1 SAMM50 MFAP5 ID1 IMPA2 KRT6B ST18 DAB2 SEMA5A PIK3CA CDC42EP3 SPARCL1 CD40 CPA3 RTN4 ACAN POPDC3 MICALL1 KCTD12 GOLGA3 COL6A1 AUTS2 LMNA RETREG1 PLXNA2
CHI3L1 BHLHE41 TNFAIP6 NEBL DST IMPDH2 PODXL THBD SULF1 TLR4 MYBPC1 GIMAP6 TCN2 EFNB2 AKR1B1 NCOR2 CLNS1A RPS4Y1 GOLT1B PCSK1 SLC7A7 TXNRD1 GPC4 LRRC15 SFN
PYGM PCSK1N ADAM12 MXRA5 TOX SEH1L CRYAB CDC20 PHGDH EIF4EBP1 LARP6 NRCAM CTSK POSTN KCNJ2 MYL6B LY75 DACH1 P3H2 KLF9 ANGPTL2 CNPY3 DNASE1L1 MCUR1 EIF3L
CTSZ JAG1 CD1E KDM5D PARP2 CCL22 ARAP3 NELFE TREM1 CD1B PTX3 LOX METTL1 PTPRD DNAJB6 JADE1 SPRED2 TXNDC9 APOLD1 GOLIM4 RAI14 WSB1 EMP1 DUSP7 TNNT1
FGFR1 ACKR3 CUL7 CSNK1E PCDH17 AHI1 MMP3 TRPS1 CRELD2 RAB13 ADGRF5 SLC48A1 FSCN1 CRTAC1 TCEAL9 MAGEH1 IGFBP6 ZDHHC6 ADCY2 PLBD1 KCNN4 SLC26A2 CXCL14 BGN PXDC1
FEZ2 SLC7A11 AAMDC LDLRAD4 PDE4DIP TPBG KRT17 LPL SLC2A5 HBB NOTCH3 MCTP1 KBTBD11 CD93 PARVB PLPP3 CANT1 ITGA10 MT1M VOPP1 HEY1 SPOCK1 ADGRL3

Down-regulated or lower (245):
ASGR1, ERG28, REEP5, ATP6V0E2, MATN2, IRS1, HPR, STAT1, CPOX, ACAA1, OSR2, MKNK2, KLF2, OPN3, HS2ST1, BAZ1A, CYP2E1, PHLDA1, CDC34, IQGAP2, CFHR2, KLK10, ELOVL2, EIF5A, IDI1,
DLK1, FOXO1, POR, DHRS2, FDPS, BCHE, RBP1, PDE3B, F2RL1, PLK2, P2RX5, GLRX, HLF, ABHD10, PLOD2, HSD17B6, PEG3, ACAT2, C7, CYP51A1, AMBP, SERPINA3, AOX1, KRT23, ANGPTL3,
IGFBP1, NHERF1, KRT19, TF, TFR2, WFDC2, ABHD17A, FBXO21, SERPIND1, FGG, LBP, ARG1, SAA4, DHCR7, SCML1, SORL1, DBI, PRKCB, STAR, PLAAT4, SC5D, KLRK1, PIAS1, SLC6A14, CSRP1,
CALD1, SERPINC1, FZD2, CILP, NKG7, CPS1, APOB, CNN1, ALDH1A1, ARID4B, HP, SERINC5, SQLE, UGT2B4, RAB8A, RAB4A, CERS2, C6, ANXA9, KLK11, IKZF1, HERC5, TENT5C, ARL6IP5, PRSS8,
SLC2A2, IL6ST, VTCN1, IFITM1, LSM5, ALB, MTERF3, PRKAR2B, MEIS1, ATP6V0D1, PROM1, CP, TMEM123, PXDN, AHSG, CALCA, FGL1, TFPI, ADGRG6, CITED2, RDH11, LIPG, MARCKSL1, ELF1, ITIH2,
SLC38A4, PTGER3, EPB41L4B, PHLDA2, HLA-F, HACD3, STOM, GC, HHEX, CXCL8, TCF21, AKAP12, ORM1, ADH1A, APOA1, CPB2, IGF2BP3, LCN2, TBC1D9B, AKAP8L, TRIM24, MSMO1, HSD11B1, GREB1, DHCR24,
CRP, CCL20, IKBKE, RHOB, TFRC, FGA, KDM6A, ISG15, VNN1, C4BPB, EEF1A2, LGALS3BP, F9, WT1, TFAP2C, ID2, BACH2, GCH1, SERPINA7, ITK, ITIH3, PRG2, SLPI, APOH, PITPNC1,
HLA-C, HES1, JPT1, ALDH9A1, ST6GAL1, MYD88, CYBA, VLDLR, GCHFR, IFITM2, CDC25B, RNF128, HMGCS1, SELENBP1, FGB, VCL, NCK1, ADH1B, FUCA1, ACTG2, GNLY, CCL5, WASHC4, NELL2, KAT2B,
QPRT, ANXA3, INSIG1, MICB, CYP1A1, LSS, GZMK, MBL2, PARP4, CORO1A, STIMATE, PLAC8, GOLGA8A, G0S2, TFF3, CLDN1, TOP1, MEIS2, CHP1, SCD, FDFT1, AADAC, LEPR, ESRP2, PSMD5,
HIPK1, APCS, GZMA, SERPINB9, CKS2, CYP4B1, TRA2A, PSMB8, HLA-G, SERPINB2, LYZ, APOA2, PRF1, RNF138, SPTSSA, SERPINA5, IFI16, ANXA6, IFITM3, HLA-E
